Gene set: CPC002 HCC515 24H-BRD-K32501161-10.0
Species: Homo sapiens
Database: Enrichr library LINCS L1000 Chem Pert
Set type: genes differentially expressed after treatment with a drug or compound
Resource: https://clue.io/

Up-regulated or higher (55):
- GJD2 (gap junction protein delta 2)
- TRIM13 (tripartite motif containing 13)
- WDR26 (WD repeat domain 26)
- IPPK (inositol-pentakisphosphate 2-kinase)
- ALDH3A2 (aldehyde dehydrogenase 3 family member A2)
- DSP (desmoplakin)
- JUN (Jun proto-oncogene, AP-1 transcription factor subunit)
- CBLL1 (Cbl proto-oncogene like 1)
- ATP2B1 (ATPase plasma membrane Ca2+ transporting 1)
- BEX4 (brain expressed X-linked 4)
- DCAF10 (DDB1 and CUL4 associated factor 10)
- ANK1 (ankyrin 1)
- CDHR1 (cadherin related family member 1)
- ALDOA (aldolase, fructose-bisphosphate A)
- DAPK1 (death associated protein kinase 1)
- LOC644450
- MNAT1 (MNAT1 component of CDK activating kinase)
- ATP6V0B (ATPase H+ transporting V0 subunit b)
- PDE4DIP (phosphodiesterase 4D interacting protein)
- ENPP1 (ectonucleotide pyrophosphatase/phosphodiesterase 1)
- CLEC1B (C-type lectin domain family 1 member B)
- BCLAF1 (BCL2 associated transcription factor 1)
- NR3C1 (nuclear receptor subfamily 3 group C member 1)
- CACNB2 (calcium voltage-gated channel auxiliary subunit beta 2)
- CTDSP1 (CTD small phosphatase 1)
- ALDH9A1 (aldehyde dehydrogenase 9 family member A1)
- CUL9 (cullin 9)
- KLHL27 (kelch like family member 27)
- ERLIN1 (ER lipid raft associated 1)
- IL17RC (interleukin 17 receptor C)
- APMAP (adipocyte plasma membrane associated protein)
- CDH3 (cadherin 3)
- BTF3P11 (basic transcription factor 3 pseudogene 11)
- CYP2W1 (cytochrome P450 family 2 subfamily W member 1)
- CMAS (cytidine monophosphate N-acetylneuraminic acid synthetase)
- SLC27A3 (solute carrier family 27 member 3)
- CDC14B (cell division cycle 14B)
- HLA-DRA (major histocompatibility complex, class II, DR alpha)
- ADAM10 (ADAM metallopeptidase domain 10)
- HEG1 (heart development protein with EGF like domains 1)
- FAM149B1 (family with sequence similarity 149 member B1)
- PPARG (peroxisome proliferator activated receptor gamma)
- ART3 (ADP-ribosyltransferase 3 (inactive))
- WIPF2 (WAS/WASL interacting protein family member 2)
- RBM15B (RNA binding motif protein 15B)
- TMEM230 (transmembrane protein 230)
- APOC4 (apolipoprotein C4)
- CD40 (CD40 molecule)
- ELK4 (ETS transcription factor ELK4)
- CROCC (ciliary rootlet coiled-coil, rootletin)
- ASRGL1 (asparaginase and isoaspartyl peptidase 1)
- GRID2 (glutamate ionotropic receptor delta type subunit 2)
- BAHCC1 (BAH domain and coiled-coil containing 1)
- RRP8 (ribosomal RNA processing 8)
- KCND3 (potassium voltage-gated channel subfamily D member 3)

Down-regulated or lower (62):
- FCER1G (Fc epsilon receptor Ig)
- ADAMTS7 (ADAM metallopeptidase with thrombospondin type 1 motif 7)
- OXCT1 (3-oxoacid CoA-transferase 1)
- NCK2 (NCK adaptor protein 2)
- ICOS (inducible T cell costimulator)
- PTPN1 (protein tyrosine phosphatase non-receptor type 1)
- CSNK1A1 (casein kinase 1 alpha 1)
- ASIC2 (acid sensing ion channel subunit 2)
- AHCYL2 (adenosylhomocysteinase like 2)
- IQCH (IQ motif containing H)
- COLGALT2 (collagen beta(1-O)galactosyltransferase 2)
- CDK10 (cyclin dependent kinase 10)
- CACNA1I (calcium voltage-gated channel subunit alpha1 I)
- DPF2 (double PHD fingers 2)
- MOG (myelin oligodendrocyte glycoprotein)
- ECEL1 (endothelin converting enzyme like 1)
- GRN (granulin precursor)
- ZNF821 (zinc finger protein 821)
- SATB1 (SATB homeobox 1)
- CCNH (cyclin H)
- AKT1 (AKT serine/threonine kinase 1)
- SERPINB13 (serpin family B member 13)
- TCP11L1 (t-complex 11 like 1)
- ANO10 (anoctamin 10)
- KRT8P12 (keratin 8 pseudogene 12)
- ARHGAP19 (Rho GTPase activating protein 19)
- NPEPL1 (aminopeptidase like 1)
- IPO9 (importin 9)
- NPHP4 (nephrocystin 4)
- EVL (Enah/Vasp-like)
- ZNF83 (zinc finger protein 83)
- LHCGR (luteinizing hormone/choriogonadotropin receptor)
- CEP85 (centrosomal protein 85)
- PPP1R14B (protein phosphatase 1 regulatory inhibitor subunit 14B)
- PGAM1 (phosphoglycerate mutase 1)
- CEP57 (centrosomal protein 57)
- ARHGAP22 (Rho GTPase activating protein 22)
- VEGFA (vascular endothelial growth factor A)
- FGFR3 (fibroblast growth factor receptor 3)
- UBR7 (ubiquitin protein ligase E3 component n-recognin 7)
- TAFAZZIN (tafazzin, phospholipid-lysophospholipid transacylase)
- KAT7 (lysine acetyltransferase 7)
- LGALS8 (galectin 8)
- TUBB6 (tubulin beta 6 class V)
- RREB1 (ras responsive element binding protein 1)
- ARFIP2 (ARF interacting protein 2)
- CAPN1 (calpain 1)
- FXYD3 (FXYD domain containing ion transport regulator 3)
- BDH2 (3-hydroxybutyrate dehydrogenase 2)
- P2RY13 (purinergic receptor P2Y13)
- C1QA (complement C1q A chain)
- BEST2 (bestrophin 2)
- ITGB3BP (integrin subunit beta 3 binding protein)
- IGF1R (insulin like growth factor 1 receptor)
- TIMM9 (translocase of inner mitochondrial membrane 9)
- KATNA1 (katanin catalytic subunit A1)
- IFT22 (intraflagellar transport 22)
- NPHS1 (NPHS1 adhesion molecule, nephrin)
- DSG2 (desmoglein 2)
- PRX (periaxin)
- PFKL (phosphofructokinase, liver type)
- ATP2A3 (ATPase sarcoplasmic/endoplasmic reticulum Ca2+ transporting 3)
